Organism: Homo sapiens
Source: Harmonizome dataset NIBR DRUG-seq U2OS MoA Box Gene Expression Profiles
Set type: drug perturbation
Association: gene-drug perturbation associations by differential expression of gene following drug perturbation
Measurement: gene expression by RNA-seq

Increased expression (53):
FKBP1A NPC2 MSANTD3-TMEFF1 SRP14 CD63 RPL34 APLF ATP5PO RPS27L RPS13 RPL10A GSN CXCL14 LCMT1 RPS27A NAP1L1 UBE2T CRYAB ELOB RPS17 BBS7 SERPINB6 RPL6 DDTL RPS16
LDHB UQCRQ PIH1D2 TNF PDLIM4 ANKRD54 SMIM29 NDUFS5 RPS12 FAM151B RPL23 ISG20 COX6C RPL11 IFI27L2 CCNB1 RPL27A SELENOK FAU ACTL6A RRM2 PSMA2 RNF43 TXNL1 PPIA
CDC20 PAGE2 IGFBP5

Decreased expression (841):
MCAM, TXNRD2, KRT81, EEF2, EHD1, MAZ, CAVIN1, TAGLN2, PYCR3, FOXK2, ZNF428, PCK2, SELENOW, MAP2K3, OAZ1, FGF1, SIGMAR1, MYO19, PPP1R35, TSPAN9, NDUFAF8, GPX1, EIF3B, DRAP1, DDX39B,
SEC22C, LRRC8A, TENT5B, TK1, TRAPPC3, LOC112694756, PISD, TOMM40, SSR3, FKBP4, OGDH, TGFB1, TSLIG3C, CCDC28B, TUBB6, LMNA, ALG3, COTL1, EIF3I, JMJD8, PNO1, FLNC, REXO2, ERGIC1, ENO1,
NHP2, TXNL4A, CD151, MRPS18A, C12orf43, EDN2, SMPD1, SNRPC, GRK3, UBE2O, PSMD8, ELOA, NDST1, ATF4, THAP7, SLC35C1, GPS1, YBX3, L3MBTL2, GRK6, GNL1, SPATC1L, NDC1, EIF4EBP1, MRPS2,
TPD52L2, PEA15, COX19, CENPX, TCF15, EIF6, CLDN4, CAPNS1, GTF2F1, SCRIB, PDLIM2, SBF1, GATD1, PTGES2, MFSD2B, CARD19, RPL8, ASPHD1, GSTM4, RALY, CCNI, TIMM13, CCDC85B, E2F4, TMEM132A,
ANXA8L1, GNPTG, NCAPH, TSSC4, MRPS34, EEF1A2, FLNA, ALDH3B1, ADI1, AP1M2, MRPS25, PFDN1, ARID5A, TUBA3C, ZMYM3, MYO1E, MT1E, SF3B3, TNFRSF12A, RPS19BP1, CLIC1, ARF1, MRPS18B, BORCS8, MPST,
RHOC, EXOSC2, STK11IP, PPP1R14B, POLR1A, LRFN4, EMC4, PHB2, DNAAF5, FNBP1, RBM14-RBM4, HDLBP, PDAP1, TUBB, AURKAIP1, NR2C2AP, KCNMA1, TAC4, CCDC124, EPS8L2, XPO6, NOLC1, HRAS, SRMS, MED10,
AP2S1, NRBP1, ARMCX3, REXO4, DDX19A, SIRPA, GTF3C5, ABHD16A, IFFO2, PDLIM1, ZNRF1, CAPZB, TUFM, ADRM1, G6PC3, JPT1, EDARADD, STIP1, IER2, POLR3A, TMEM109, FXYD5, ADAMTS12, VPS72, DDB1,
NPM3, TFG, RANBP3, NF2, STX18, PYURF, POLR3H, MRPL16, SELENOM, COMT, GYG1, SLC52A2, EIF4H, HNRNPUL1, TEX264, RBMS2, MAP3K13, EEF2KMT, DMKN, RAD23A, NOC2L, SOX12, MPC1, C19orf33, LZTR1,
ZYX, ATP5F1D, DHCR7, BCL2L12, SERPINH1, MAPK8IP1, MVK, SLC25A39, IFRD2, ECD, PYCR1, WIZ, NINJ1, CINP, SLC39A1, PATZ1, ABI2, SLC1A4, CDCA7L, CHMP1A, SYNCRIP, PVR, DDX56, PCLO, RANGAP1,
OXLD1, BCKDHA, TNRC6B, TPI1, SNRPB, TCOF1, GRINA, MRTO4, EIF5AL1, MAD2L2, CHURC1-FNTB, DPP9, TSPAN4, MRPL55, PLIN3, COASY, TAGLN, DNAJA3, PEX14, LRRC58, P4HB, CLSPN, CCDC85C, MLXIPL, IL31RA,
UBL4A, NAPSA, MRPL4, GIT2, PIGT, HNRNPA2B1, SNRPD2, KXD1, POLR2C, MIURF, ATP6V0C, CDPF1, UBE2D4, DDOST, PYM1, KIF17, JPT2, LIMK1, GUK1, SGTA, ARPC1B, NOC4L, DHRS7B, BAG6, GRWD1,
AMOTL1, PIGX, PLEKHG3, CEP89, GALE, HMGA1, SAP30L, MTG1, SH3BGRL3, SMG7, CALB2, PSPH, PLAUR, RHOF, BOK, SLC19A1, CLPTM1L, RPTOR, TZMP1, CSTF2, SSR2, MTOR, PIDD1, BNIP1, PTCD1,
MRPL12, HAX1, RFLNB, BCL7C, CARHSP1, RSL1D1, CD40, FN3KRP, GADD45GIP1, CORO7-PAM16, HSPA4, GNG5, KRT80, PARP12, BMP4, MAP7D1, GPX4, PDCD11, PRELID1, FASTK, FAM241B, PKM, KREMEN2, POP7, KIF1C,
SV2A, TWF2, NME1-NME2, DTYMK, ZNF581, ATG101, KAZN, ECSIT, SEPTIN6, FANCI, TKFC, POLR2D, TRIM3, SERF2, ITGB4, UBE2M, SPINDOC, EZR, HEBP2, ARHGDIA, ZNF655, KCTD2, MEPCE, YKT6, LMNB2,
TOMM22, LMTK2, MXRA8, NCS1, DNPEP, SLC38A12, ITGB5, CDC25C, CSRP1, HOXA11, RBM42, MOB3B, LRRC23, TMEM94, ZNF598, VEGFB, EMC6, DHX9, IKBKG, MARCO, EPB41L2, CLPTM1, CORO1C, USB1, PPP2R1A,
EMP3, COPS5, COX10, RRP7A, DNAJB2, SDC4, CHAC1, FKBP14, URM1, MRPL30, COL12A1, ATP11A, SLC2A1, SLC6A9, KLHL7, YBX1, FAM219A, HSPBP1, DUSP12, WDR25, FOXP4, ITM2C, TMED9, TMED3, TANK,
WHR1, BAG1, MAPRE1, KCTD15, AOX1, SAMHD1, ZDHHC16, ZBTB5, UBXN6, HDGF, PGAM5, FSCN1, RPS7, XRCC3, PMPCA, ERP29, POM121, PFN1, PABPC4, PHETA2, CPT2, SIN3B, PLK3, MYEOV, RPL29,
NFKBIE, TRA2A, DHX8, KHK, TPMT, TMEM9B, SMAD7, CCBE1, SMAD3, G3BP1, PRMT5, PPAN-P2RY11, SORBS3, TFDP1, PRR5, HNRNPR, GJB3, TSEN54, BDH1, METRNL, PGF, TANGO2, TFIP11, PARP14, KLF16,
LGALS3BP, SSRP1, PLCD3, CD320, CCDC137, RPS2, ADCK5, TRMU, CNN2, PLEKHG4, COG4, CERS2, SZRD1, OAZ2, TMEM160, SEC61A1, AMFR, SLC5A6, FAF1, PHLDA3, LASP1, COA4, PDCD5, TREX1, MCAT,
EFHD2, MOSMO, SRRT, LAYN, SRF, JTB, ZSWIM7, RHBDF1, RCC1L, NOP2, MYL9, RECQL4, TRIP10, MZT2B, MPDU1, MRAS, NT5C3B, WDR1, PRRX2, TMEM147, PIAS4, CHAF1A, MYDGF, ELOF1, NUBP2,
TIMP2, ELFN1, S100A9, PRRC2A, RPL15, RBFOX2, EEFSEC, TMX2, FLAD1, GPX8, PCBD1, SF3B4, HSD17B8, CDC34, RAB1B, CHERP, DDAH2, EHD2, ZC3H3, MAPKAP1, HAUS2, TMEM115, SLC2A4RG, PSEN2, PPM1N,
SPTB, MRPL54, TRPC4AP, EHBP1L1, DYSF, STK40, RPUSD1, MRPL23, MAP3K11, TRAIP, NELFE, FAM107B, ST6GALNAC4, BOLA1, PSMG3, PFKL, PSMD3, MIA3, TARBP2, IMMP2L, ASPSCR1, CDR2L, THG1L, TOE1, TGM1,
MICOS13, PRAG1, C1orf122, LIMD1, ERAL1, DLST, NSFL1C, RTKN, THOC5, TUBB2B, VPS52, SUOX, PXDN, PIGQ, FKBPL, NUTF2, PHLDA2, PRADC1, DYNC1H1, TXN2, USP36, ZNF703, SETD2, BAIAP2, USP32,
NAGK, NDUFC2, AP2A2, JMJD6, TRAP1, CD81, GANAB, RRAS, NRGN, LIN9, POLR2E, STON1, PPIL2, APH1A, SYNGR2, SMTN, TLCD3A, TEDC2, PRIM2, CENPV, ABHD12, ING5, DNAJC5, KCNH8, GMPPA,
ECE1, MED20, SURF4, TEAD1, CCNO, CARD10, EIF5A2, HMGN3, EIF4G2, MAP4K2, DGCR6L, CAPN1, CEP41, MYBL2, ACVR1B, PAWR, MCRIP2, PLK1, CAV1, GAPDH, EMC7, TLCD1, MAFF, HNRNPM, POLA2,
BABAM1, UQCRHL, PYCR2, COMMD9, PLXNA1, XTBD1, FCSK, UBAC2, HSPB8, DDX23, NUDT8, CDK10, C11orf24, SHISA4, MBOAT7, IL11, SH3GL1, POLR3C, RMDN3, PLXND1, NABP2, ELOVL1, TMEM205, PI4K2A, TMEM158,
CANT1, ARVCF, RBM23, NDUFS6, JMJD4, FLOT1, DGAT1, ARFGAP1, CDAN1, BRAT1, PPP2R2D, RER1, CDH13, TBCCD1, WDR90, SLC35F2, SKA2, EXOSC5, NONO, RWDD1, C19orf53, HMBS, RNF126, LSM6, UBE2F,
NDE1, SMOX, CLPP, YPEL5, RNF8, GOLGA2, ARHGEF18, BUD23, SMIM12, OSGEP, MRGBP, PCSK1N, PDK3, CLASP1, MAPKAPK3, DGUOK, PPP1R3E, RBMS1, RPSA, NRG1, TUBG1, NPPB, HMGCR, TKT, BAHD1,
SRPX2, LRRC47, TMEM248, TM9SF3, SDC3, AFMID, NOA1, EFNB3, RIN1, GNB2, WNT3A, WRAP53, CDT1, SMYD5, SAT2, PRPF8, REEP3, DUSP11, COPS3, SDF2L1, MZT2A, DPEP3, ZNF212, RNF41, ERI3,
PRKX, HDAC11, SNAPC2, MAN2A2, DENND4A, ALKBH7, CNPY2, B4GALT2, PCBP1, ZBED1, EPN1, PARL, YRDC, DCTPP1, RIPOR2, PTPRN, TMED2, SNRNP70, SLC3A2, DYNLL2, PANX1, ZNF404, CTIF, B4GALNT1, ZNF146,
GPC1, PAQR4, BRK1, KCNN4, SH3BP4, ZNF76, NCF2, LRRC14, MRTFA, UQCC2, PML, EBI3, EPB41L3, CLIP4, TMEM254, ABT1, GLIS2, SMARCC2, PLGRKT, FAM32A, GYS1, MPZL1, DHX57, TUBE1, RPL4,
FCMR, AP1B1, ATXN7L3B, TUSC1, VCP, MBLAC1, MRPL43, NACC1, ETF1, LRRC45, PACSIN2, HPS5, SYMPK, BMS1, SLC75A1, STK10, FAH, SERTAD2, ASB6, SDF4, IPO4, MRPL38, ITPA, MIOS, TUSC2,
FAM81A, NOSIP, USP19, AMMECR1L, SPATA20, RUNX2, RPLP1, PDZD2, TULP3, TARDBP, BRICD5, PPIF, PLAGL2, SERPINE1, ZNF593, GOT2, SERINC1, EDF1, COMMD4, RHOBTB2, RPL18A, CDIPT, ST3GAL1, APEH, SP8,
TMEM184A, ARFRP1, WDR18, SLC25A6, QSOX2, OXSR1, GNAI2, ACLY, MAN2B1, PROSER1, EPS15L1, TAF6, ALKBH4, E4F1, PLRG1, PRPF19

Set: AD-72-RI24_1uM
Dose=1uM, 3-(8-((Dimethylamino)methyl)-6,7,8,9-tetrahydropyrido(1,2-a)indol-10-yl)-4-(1-methyl-1H-indol-3-yl)-1H-pyrrole-2,5-dione, Protein Kinase C (PKC) Inhibitors targeting PRKCH, PRKCZ (Novartis, 5084)
Link: https://pubchem.ncbi.nlm.nih.gov/compound/5084
